Cdk7 Thz1 Alters Ends GSE102243 3
Homo sapiens, Enrichr library RNAseq Automatic GEO Signatures Human

Study: GSE102243
Set type: genes differentially expressed between conditions of a GEO RNA-seq study

Up-regulated or higher (250):
ABCA2 AC005154.7 AC255361.1 ACADVL ACAP3 ADAM11 ADAMTS13 AF011889.5 AGER AHSA2P AK1 AL589743.1 ALS2CL AMH ANAPC2 ANKRD13D ANKRD20A5P ANKRD36B ANKRD36C ANO9 AOX2P AP1G2 ARHGAP33 ARHGEF1 ASIC1
ASIC3 ATAD3B ATG16L2 AVPR2 BAALC BTBD19 C1QTNF6 CACNB1 CAPN15 CAPRIN2 CARD9 CARMIL2 CATSPER2 CATSPERG CCDC78 CCDC88B CDK10 CDK5RAP3 CELSR3 CFAP410 CH17-431G21.1 CHKB CHTF18 CICP27 CLSTN3
CNKSR1 COL11A2 COL18A1 COL27A1 COL7A1 CPNE7 CPSF1 CPT1B CPZ CRTC1 CSPG4P12 DDX11 DDX12P DDX51 DMPK DMWD DNAH1 DNAJC4 DNHD1 DOCK6 EFEMP2 EME2 EML3 ENGASE EPHB4
FADS3 FAM229A FBXL6 FERP1 FLRT1 FSTL3 GAL3ST4 GALT GGT7 GIGYF1 GNB3 GNL3LP1 GOLGA8A GOLGA8B GPT GRIN2C GRIPAP1 GSDMB GSTM2 HDAC10 HEXD HSF4 ICAM5 IDUA IL11RA
INTS3 ISYNA1 ITGA2B ITIH4 KAT2A KCND1 KIFC2 KLHL17 LAMA5 LENG8 LIME1 LPAR2 LPIN3 LRCH4 LRP1 LTBP3 LTBP4 LY6G5B LZTR1 MAMDC4 MAN2C1 MAPK12 MARCHF1 MELTF MIB2
MICALL2 MNMIP1 MROH1 MROH6 MSH5 MSH5-SAPCD1 MST1 MYC MYCN MYO15B MZF1 NAPB NBEAL2 NEIL1 NEURL4 NICN1 NKD2 NLGN2 NNAT NOXA1 NPIPA1 NRBP2 NSUN5P1 NSUN5P2 OBSCN
OGT OR7E7P P2RX1 PABPC1L PAN2 PDE1B PGGHG PHYKPL PIDD1 PIP5KL1 PKD1 PKD1P1 PKD1P6 PLCB2 PLXNA3 PLXNB1 PNPLA7 PRSS53 PTPRVP QTGAL QTRT1 RALGAPA1P1 RASGRP2 REC8 RECQL4
RGL2 RHBDL1 RHOT2 RNF207 RP11-1023L17.1 RP11-1212A22.4 RP11-124L9.1 RP11-22B23.1 RP11-22B23.2 RP11-435I10.4 RP11-468E2.4 RP11-574K11.31 RP11-726G1.1 RP11-958N24.1 RP13-104F24.1 RP4-583P15.15 RPSAP52 RRP7BP SAMD11 SAP25 SCART1 SCNN1D SEC31B SGSM2 SGSM3
SH3PXD2A SIN3B SLC12A9 SLC17A9 SLC26A6 SLC27A1 SLC27A3 SLC75A1 SMG1P1 SMG1P3 SMG1P5 SPATC1 SPRED3 SSH3 SSPOP STAG3L1 STAG3L2 STAG3L5P STIMATE-MUSTN1 STRC SYTL1 TAF1C TBC1D3I TEPSIN THBS3
TMC6 TMEM259 TNFRSF13C TNFRSF14 TNNI3 TPCN1 TPM2 TRABD TRAF1 TSPYL2 TTLL3 TUBGCP6 UAP1L1 ULK3 UVSSA WDR27 WDR90 WDR97 YJEFN3 ZBTB25 ZDHHC11 ZDHHC8 ZMAT1 ZNF767P ZNF789

Down-regulated or lower (250):
AC129492.1, AKIRIN2, ALKBH1, ANKRD50, APC, ARID5B, ASTE1, ATF3, ATOH1, AURKA, BAMBI, BBS10, BLOC1S4, BORA, BRF2, C1orf74, C21orf91, CBX4, CBX8, CCDC137, CCDC71L, CCN1, CDC25A, CDCA2, CDKN2AIP,
CFL2, CH507-42P11.8, CHAMP1, CHCHD4, CISH, CITED2, CKAP2L, CLP1, CMTR2, COA7, COQ10B, COX19, CSNK1G1, DBF4, DCLRE1B, DDIT3, DDX20, DDX28, DIPK2A, DNAAF2, DNAJB1, DNAJC27, DUSP1, DUSP2, DYNLT2,
E2F7, E2F8, EGR1, EPC1, ERG, ETAA1, ETV3, FADD, FBXO28, FBXO45, FEM1A, FJX1, FRAT2, FSAF1, FZD7, GADD45B, GCC1, GEMIN6, GNE, GORAB, GTF2E1, HASPIN, HEATR6, HERPUD1, HJURP,
HOXA1, HOXD13, HPS6, HSPA1B, HYLS1, IER5, IFRD1, ING3, INKA1, INTS5, IPCEF1, IQCC, KANSL2, KBTBD7, KBTBD8, KIF20A, KLF3, KLHL15, KLHL26, KLHL31, KTI12, LRRC8A, LRRC8B, LYSMD3, MAD2L1BP,
MAP3K14, MAPK6, MED17, MEPCE, MGAT2, MIS12, MMACHC, MRM2, MRPL17, MTF1, MTFR2, MTRFR, NAA30, NAT1, NFKBIA, NRBF2, OBI1, OTX1, P2RY1, PARS2, PCF11, PDIK1L, PELO, PGBD2, PIGA,
POC5, PPM1D, PPP1R10, PPP1R3B, PPP1R3D, PRDM13, PRDM4, PRMT2IP, PUS3, RAB3A, RBAK, RDH14, RFWD3, RGS16, RGS2, RIMOC1, RIOK2, RIOX1, RLF, RNF113A, RNF168, RP11-111K18.1, RP11-632K20.2, RPP14, RPP38,
RPUSD2, RSBN1, RSF1, RSRC2, RUNDC1, SACK1D, SERTAD2, SIRT1, SIX1, SLC29A3, SLC2A1, SLC38A2, SLC40A1, SMG8, SNAI1, SPTY2D1, TAF5, TAGAP, THNSL1, TIGD2, TIGD6, TIPARP, TLCD1, TOB1, TOPORS,
TRAF6, TRIM13, TRPM6, TTC4, TWNK, VANGL1, WDR53, WDR89, YTHDF2, ZBED8L, ZBTB49, ZBTB9, ZFP36, ZFP82, ZKSCAN2, ZKSCAN5, ZNF10, ZNF100, ZNF114, ZNF134, ZNF14, ZNF148, ZNF16, ZNF174, ZNF180,
ZNF184, ZNF189, ZNF197, ZNF200, ZNF202, ZNF225, ZNF250, ZNF253, ZNF268, ZNF274, ZNF280B, ZNF281, ZNF304, ZNF319, ZNF322, ZNF329, ZNF367, ZNF416, ZNF420, ZNF430, ZNF436, ZNF441, ZNF468, ZNF480, ZNF486,
ZNF510, ZNF549, ZNF561, ZNF574, ZNF614, ZNF627, ZNF658, ZNF669, ZNF689, ZNF724, ZNF737, ZNF766, ZNF776, ZNF778, ZNF804A, ZNF816, ZNF823, ZNF845, ZNF92, ZNF93, ZNFX1, ZNRF3, ZSCAN12, ZSCAN2, ZSCAN25
